Gene set: titanium dioxide NA mouse GSE7475 sample 2823
Species: Mus musculus
Database: Enrichr library Drug Perturbations from GEO
Study: GSE7475
Set type: genes differentially expressed after treatment with a drug or compound
Resource: http://www.ncbi.nlm.nih.gov/geo/

Up-regulated or higher (301):
1200015M12Rik, 1200016E24RIK, 2310022B05Rik, 3930401B19Rik, 5430421B17, Abca8a, Ace, Acer2, Actb, Adam9, Adamts1, Adgrf5, Adgrl4, Adrb2, Akap11, Alas1, Aldh1a1, Aldh1a7, Amotl2, Ankrd13a, Anxa3, Anxa5, Aplp2, App, Aqp1,
Arhgef12, Arhgef26, Arl6ip1, Arln, Arpc3, Asah1, Atp1b1, Atp2b1, Atp6ap1, Atp6ap2, Atp8a1, AW549877, AY036118, B2m, Baiap2l1, BC031181, C3, Ca2, Ca4, Calm2, Cav1, Cav2, Cavin2, Ccn2, Cd9,
Cd93, Cdc42bpg, Cdc42ep4, Cdkn1c, Cebpd, Cemip2, Cfl1, Chi3l1, Chil3, Cldn18, Cldn3, Cldn5, Clec1a, Clec2d, Clic4, Clic5, Clk1, Col4a1, Col4a2, Col6a1, Col6a2, Col6a3, Crispld2, Csde1, Csrp1,
Ctnnb1, Ctsc, Ctsh, Ctss, Cttnbp2nl, Cyb5r3, Cyp2b10, Cyp4b1, Cyth3, Dennd3, Dennd5a, Dnajb1, Dram1, Dstn, Dusp1, Dusp6, E430024C06RIK, Efemp1, Efnb2, Egfl7, Ehd4, Eif3f, Elovl5, Emp2, Enpep,
Errfi1, Esam, F2r, Fat1, Fbxl5, Fdx1, Fibin, Fmo1, Fmo2, Fn1, Fndc3b, Foxa1, Foxf1, Gm16374, GM19558, Gm4076, Gm5805, Gm8225, Gorasp2, Gpc3, Grn, Gucy1a1, Gucy1b1, Hax1, Hbb-b1,
Herpud1, Hey1, Higd1c, Hopx, Hpcal1, Hsd11b1, Hsp90ab1, Hspb1, Ifitm2, Inpp5b, Iqgap1, Irf2bp2, Irx1, Itga8, Kctd10, Kitl, Klf2, Klf4, Klf7, Klf9, Lamp1, Lamp2, Lamtor3, Laptm4a, Lce3f,
Lcn2, Lgals3, Lims1, Lmcd1, LOC100504120, Ltbp4, Ly6a, Ly6c1, Lyve1, Lyz1, Lyz2, Macf1, Marchf6, Mcf2l, Mcl1, Mid1ip1, Mob1a, Morf4l1-ps1, Msn, Muc1, Myadm, Myh14, Myl12b, Myl6, Myzap,
Nckap1, Neat1, Nedd4, Nfe2l1, Notch1, Npc2, Npr3, Oat, Oaz1, Pacsin2, Paip2, Pakap, Parp12, Pdgfra, Pecam1, Pigr, Plpp3, Pnp, Podxl, Ppid, Ppp2r1a, Prelp, Pkd2, Prpf8, Prrg3,
Ptprb, Ptprm, Tns1, Rabac1, Rac1, Ramp2, Rapgef2, Rapgef5, Raph1, Rbms1, Reck, Retnla, Rgcc, Rheb, Rhoj, Rnase4, Rnf145, Rnf167, Rnf44, Rpl34, Rpl39, Rps6-ps4, S1pr1, Samhd1, Saraf,
Sbds, Scd2, Scnn1a, Scube2, Sec14l1, Selenbp1, Sema3c, Sema3g, Serinc1, Serinc3, Serpine2, Serping1, Sftpa1, Sftpb, Sgk1, Sgms1, Sipa1l2, Slc10a6, Slc12a2, Slc16a9, Slc3a2, Slc43a3, Slc44a2, Slco2a1, Smurf2,
Snap47, Snrk, Snx25, Snx3, Xdh, Sox18, Spcs3, Spon1, Sprr2a1, Sptan1, Sptbn1, Srsf5, Ssh2, Stard8, Stt3b, Stx7, Susd6, Synm, Tacc2, Tbx4, Tceal9, Tcf21, Tead1, Tgfbr3, Tgm2,
Thbd, Timp2, Timp3, Tinagl1, Tjp1, Tle1, Tmcc2, Tmed9, Tmem176a, Tmem176b, Tmem41a, Tmem50b, Tmt1a, Tmt1a3, Tnfrsf1a, Tox2, Tpm4, Tprg1l, Tsc22d3, Tspan7, Uba52, Ubl3, Ucp2, Unc45b, Wasf2,
Xist

Down-regulated or lower (299):
Polr2i, Dbi, H2ac23, Ap3s1, Arglu1, Atp5pd, Fyb1, Rps28, Ftl1, Rpl21, Ccl21a, Ndufa9, Rps10, LOC665506, Cdh1, Aldoa, Psmb7, Akr1b1, Tuba4a, Cfd, GM3601, Acaa2, H2-DMb2, Cox8b, Cox6c,
Mmd, Tspan12, Snrpg, Myl7, Rpl37rt, Rpl28, Naca, Chchd10, Btg1, Ucp1, Ndufa5, Snrpe, Cox7a1, Ech1, Atp5f1b, Fabp5, Romo1, Uqcrc1, Ndufb9, Thrsp, Map1lc3a, Ndufb6, Glycam1, Rpl38, Tcf7,
Tspan3, Fasn, Tma7, Dctn6, Ndufv1, Gm8203, Gm10335, Dnajc15, Mt4, Ywhae, Ndufc1, Cstb, Cks2, Atp5f1a, Rpl32, Tspo, Pgrmc1, Cox4i1, Postn, Ndufb5, BB144871, Ero1a, Ezh2, Mdh1, Cd3e,
Tmem147, Rrm2, Aco2, Cd8b1, Cox6a1, Gm19579, Gm16409, Ndufs6, Ran, Hnrnpa3, Ccl25, Rbp4, Ndufb4, Ndufa2, Acadm, Rpl23, Atp5pf, LOC381765, Cd52, Acadvl, Rps13, Adipoq, Erdr1x, Krt13, H2-Eb1,
Ndufb7, Cycs, Carnmt1, Cbx3, Eif3i, Gstp1, Rpl13a, Cox7c, Atp5pb, Tmem123, Akap12, Rps15, Hadhb, Cnfn, Uqcrfs1, Rps19, Rps20, Myb, Dbp, Jchain, Ldha, Rpl13, Actr3, Gm10268, Eef1b2,
Rps8, Rpsa, Nptn, Ndufb10, Dpt, Rps18, Tagln2, Rps16-ps2, Psmb4, Jund, Rps24, Krt4, Apoe, Rps27rt, Inmt, Gpx4, Ndufb11, Atp5f1d, Ndufs5, Cyp2e1, Pdhb, Trav9d-3, Atp5po, Itm2a, Rpl27,
Hnrnpa2b1, Igkv8-30, Igkv6-23, Fau, Eif5a, Cidea, Lce1a2, Gm12508, H2-T23, Tnnc1, Ifi27l2a, Ndufa1, Rps29, Acly, Rps12-ps24, Psap, Pcolce, Suclg1, Pygl, Loricrin, Tkt, Rpl14, Gm12191, H2ax, Fabp4,
Rps3a1, Mki67, Rpl41, Serf2, Mpc2, Krtdap, Arhgdib, Rbm3, Gpx1, Ube2e1, Tuba1a, LOC100044627, A130040M12Rik, Agpat2, Cryab, Gsn, Ctbp1, Sash3, Gm3150, Prss16, Kpna2, Impdh2, Tmsb10, Cox5b, Me1,
Cxcl15, Lat, Atp5mf, Tle5, Actn4, Idh1, S100a1, Cd3d, Mylpf, Uqcrh, Rplp0, Tomm20, H19, Tnni3, Atp5me, Fam25a, Ca3, Rps27a, Rpl36, Taf9-ps, Rpl26, Arxes2, Ly6e, Scd1, Rpl31-ps17,
Uqcr11, Snrpd2, Tmsb4x, Hmgn2-ps1, Dntt, Ndufv2, Mgll, Ndufs8, Cyp2a5, Mpc1, Gm10269, Rps18-ps6, Slc25a1, Pcbp1, Rpl31-ps12, Rpl27a, Rps27l, Aqp5, Cyc1, Retn, Myl4, Satb1, Eif4g2, Rpl35a, Tnnt2,
Cd3g, Rps21, Tbrg1, Ctse, Cox7a2, Pdk4, Ltb, Rplp1, Cox5a, Stk4, Lce3a, Tcrb-J, Tbata, Ndufa12, Dgat2, Ets1, Mdh2, Actc1, Thy1, Rpl35, Cxcr4, Hadha, Apoc1, Rplp2, Rps15a,
Sh3bgrl3, Lck, Ptprc, Bpifa1, Lgals1, Rpl8, Ndufv3, Rpl36al, Rpl36a, Taldo1, Mal2, Sdhb, Hnrnpul1, Gm9790, Ndufs2, Coro1a, Tpi1, Sucla2, Rpl11, Uqcrc2, Calm4, Eno1b, Rag1, Ubald2
